Gene list: Setdb1 KO mouse GSE40296 sample 31
Species: Mus musculus
Database: Enrichr library Gene Perturbations from GEO
Study: GSE40296
Set type: genes differentially expressed after knockdown, knockout, mutation or overexpression of the named gene
Resource: http://www.ncbi.nlm.nih.gov/geo/

Up-regulated or higher (276):
Srp54a, F630007L15Rik, 1500011B03Rik, Sec61b, Scd2, Atp5f1b, Atf7ip, Syce2, Meg3, Ltap1, Bckdhb, Mcfd2, Rps27l, Cst3, Kdm3a, LOC552908, Eef1e1, Btf3, Golga7, Adk, Iars1, Tgif1, Neurog2, 2310022B05Rik, Sem1,
Plpp3, 2610028L16Rik, Rps9, Glrx3, Dubr, Hnrnpll, Insm1, Cog1, Prnp, Ubxn2a, Stag3, H2az2, Gm8203, Igfbpl1, Casp8ap2, Selenos, Ptprs, Pink1, Cdkn1c, Eif3b, Ndufa12, Polr2l, 3110053B16Rik, Rps4l, Dad1,
Syt11, Dnaja1, Ackr3, H3f3b, Ppib, Slc39a11, Ssr3, Tomm20, Nr2f1, Dbi, Marcks, Dct, Fkbp1a, Rnps1, Atl2, Hdac1, Gm10269, Ddx5, App, Elp2, Id2, Gm3893, AU044157, Ppp1cb, Gdpd1,
BC094435, Rpl36al, Hnrnpa3, Uba2, H2az1, Rps10, Id4, Gm9222, Arrdc3, Chrna7, Kidins220, Sumo3, Atf4, GM19420, Hnrnpk, Pxylp1, Neurod1, Hadh, Gm13238, Rnaset2b, Morf4l1-ps1, Slc3a2, Psat1, Mnd1, Chtop,
Tcfl5, Cldn34c1, Lrwd1, Rpl37rt, Spcs2, Lmo1, Crabp1, Vbp1, Gars1, Ddr1, Serinc1, Tmco1, Ccny, Slc25a20, Fstl5, Cox5a, Ccl27b, Wsb1, Ccl27al, Morc2a, Ubp1, Dnajb9, 9630010G10Rik, Cenpc1, Zfp369,
Morf4l2, Ndufa13, Bhlhe22, Flrt2, Tcf4, Fgfr3, Sarnp, Rpl27, Spcs1, Naca, Oat, Neo1, Serinc5, Mdh2, Eno1b, Laptm4a, Emc10, Pgam1, Fam32a, Elavl2, Slc7a3, Snrnp40, Tasor, Rnd2, Sox9,
Ddx4, Dact1, Psmc4, Ppid, Mars1, B230214O09Rik, Pgk1, Lmo4, Meis2, Trim17, Rtn1, Myl12b, Aldoc, Atp6v0c, Nipsnap3b, Lamp1, LOC100505088, Zfp110, Rad21, 4833418N02Rik, LOC100044627, Rps13, Rps11, Dusp4, Dars1,
Rpl10a, Ptn, Sema3c, Asns, Map3k4, LOC100504348, Psmb4, 2310043L19Rik, Rps24, Ldha, Eif4g2, Crlf2, LOC100504949, Gm4354, Dmrta2, Crym, Pcdh19, Elovl5, Rpl13a, Apex1, Pcdh8, Lhfpl3, Sbk1, Actr3, Ralyl,
Cnn3, Mtm1, Smad4, Chst1, Lrif1, Mfge8, Lrpap1, Canx, Zfp991, Tspan4, Ifnz, Gramd1c, Sox2, Btg1, Atp5mc3, Rpl11, Ccnb3, Sh3bgrl, Rpn1, 2610524H06Rik, Pgrmc1, Snhg8, Rps28, Sumo2, Tubb2b,
Tpi1, Hmgn2-ps1, Carnmt1, Rdx, Hnrnpa2b1, Lrrc8b, Iqschfp, Eif3a, Neurod6, Gm4076, Slc15a2, Ahsp, Gm12191, 2700079J08Rik, Nars1, Cdk2ap1, Plxna2, Snrpf, Elovl2, Lhx2, Fam114a2, Rec8, Taf9-ps, Rpl35a, Tle1,
Adamts1, Fau, Slc7a5, Gm3150, 6720475J19Rik, Odc1, P4hb, Itm2b, Gcsh, Rps27a, LOC100503721, Gm3892, Ezr, Saraf, Pdcd4, Rps15a, Erdr1x, Cnr1, Abcg2, Lrrn3, Tmed2, Ddx17, Coro2b, Uqcrb, Bpnt2,
2610005L07Rik

Down-regulated or lower (324):
3110039M20Rik, Abr, Abracl, Acat1, Actb, Actg1, Adamts3, ADSS, Ahcy, Akr1a1, Alcam, Anapc5, Ank3, Ap3s1, Aplp1, Arl3, Arl6ip5, Atp5f1a, Atp5f1e, Atp5mf, Atp5mk, Atp5pd, Atp5pf, Atp6v0d1, Auts2,
B830032F12, Banf1, Basp1, Bcl11a, Bcl11b, Bex2, Bex3, Bud31, C1qbp, C78339, Calm1, Calm2, Ccnd2, Cct4, Cd24a, Cdh4, Cdkn1b, Celf5, Cenpv, Chchd2, Ckb, Cks1b, Cks2, Clmp, Clstn2,
Cmas, Cops9, Cox6a1, Cox6b1, Cox7a2, Coxfa4, Crmp1, Csrp2, Ctbp1, Ctbp2, Ctnnd2, Cyria, Dab1, Ddah1, Dek, Dap3, Dlgap4, Dner, Dpy19l1, Dync1h1, Dync1i1, Dynll1, Dynlrb1, Dynlt1a, Eef1a1,
Eef1g, Efnb2, Ehbp1, Eid1, Eif1b, Eif2s3x, Eif3f, Eif4a2, Emx2, Enc1, Eomes, Erh, Ezh2, Fabp7, Fam98b, Fasn, Fat3, Fdft1, Fezf2, Fgfbp3, Flrt3, Fmnl2, Fnbp1l, Gabarap, Gap43,
Gas1, Gas5, Gdi2, Gm10335, Gm12481, Gm13363, Gm16374, Gm2710, Gm3373, Gm5805, Gm6788, Gng3, Gramd1a, Gria2, H2ac23, H2bc27, H3f3a, H4c3, Hba-a1, Hba-x, Hbb-b1, Hbb-y, Higd2a, Hivep2, Hmgb1,
Hmgn1, Hmgn3, Hnrnpa0, Hnrnpc, Hprt1, Hsbp1, Hsp90ab1, Hspa8, Idh1, Idi1, Ina, Islr2, Jpt1, Kctd12, Kdm1a, Kif26a, Kpna2, Lamtor1, Ldb2, Lmo3, LOC100503055, Lpl, Lratd2, Lsm3, Lsm4,
Fez1, Malat1, Map1b, Mapt, Mcts1, Mdk, Mef2c, Midn, Mir100hg, Mir124-2hg, Mki67, Mn1, Morf4l1, Mpped1, Mpped2, Mrfap1, Mrpl57, Mrps17, Mt2, Mtch1, Mturn, Nap1l5, Nbea, Nckap1, Nckap5,
Ndn, Ndrg4, Ndufa2, Ndufb4, Ndufb7, Ndufs3, Ndufs6, Nedd4, Nedd8, Nfia, Nfib, Nfix, Nin, Nme2, Nop10, Nrn1, Nsfl1c, Nsg2, Nudt3, Oaz1-ps, Pantr1, Pcbp1, Pcbp2, Pcna, Pdcd5,
Phf5a, Picalm, Pisd-ps1, Pisd-ps3, Podxl2, Ppdpf, Ppia, Ppm1e, Ppp1ca, Ppp2r2b, Ppp4c, Prdx2, Prkar2b, Psmd14, Psmd6, Ptbp2, Ptges3, Ptma, Ptprf, Pttg1, Rac1, Ranbp1, Rbfox1, Rbm3, Rbmxl1,
Reln, Rpl22, Rpl23a, Rpl26, Rpl27a, Rpl28, Rpl31-ps12, Rpl38, Rpl39-ps1, Rpl4, Rpl6, Rpl7a, Rplp1, Rplp2, Rps15, Rps16-ps2, Rps3a1, Rps4x, Rps6, Rps6-ps4, Rps7, Rpsa, Rrm2, Rtraf, Rybp,
Satb2, Scg5, Sdhb, Selenoh, Sla, Septin5, Shtn1, Slc25a5, Smarca4, Snap47, Snrnp27, Snrpb, Snrpg, Acat2, Sobp, Sorl1, Sox4, Sparcl1, Srsf4, Srsf5, Srsf9, Stk25, Stmn1, Stmn3, Stx7,
Swi5, Sybu, Taf9, Tagln3, Tbcb, Tbr1, Tenm4, Tle4, Tmem50b, Tmsb10, Tmsb4x, Tpt1, Trim2, Trim28, Tsen34, Tspyl4, Ttc28, Ttc3, Tuba1a, Tuba1b, Tubb2a-ps2, Tubb3, Tubb5, Tusc3, U2af1,
Ubb-ps, Ube2c, Ube2ql1, Ube2v1, Uba52, Ubl3, Uchl1, Uqcr11, Uqcrc1, Uqcrh, Vcp, Vdac3, Vim, Wasf1, Wdr7, Xist, Yaf2, Ybx1, Ybx3, Ythdf2, Ywhae, Zbtb18, Zfp462, Zic1
